# MAST2 knockdown 96h HCC515

Organism: Homo sapiens
Source: Enrichr library L1000 Kinase and GPCR Perturbations
Set type: genes differentially expressed after knockdown, knockout, mutation or overexpression of the named gene
Resource: https://clue.io/

Up-regulated or higher (300):
ABCC9, ABCG5, ABO, ADPGK, ALDOAP2, ALG13, AMELX, AMELY, ANKRD12, ANKRD26, AOC4P, AP4S1, APAF1, ARHGEF15, ARK2N, ARNT, ART4, ASMT, ATG10, ATOSB, ATP5F1C, ATP6V0A2, ATXN3, BBS7, BEST1,
BICDL1, BRF1, BTAF1, BTBD7, BTN2A3P, C14ORF56, C1orf159, CACNA1S, CAPN6, CAPN9, CDC40, CDK5, CDK5R2, CEMP1, CFAP20, CFAP410, CHMP1B, CHRNA2, CNTN2, COX4I1, COX7C, CPEB1, CPLANE1, CTSD, CYP2R1,
CYTH3, DBNDD1, DCAKD, DCP1A, DDX28, DKFZP434C153, DLG4, DMD, DNAJB12, DNAJC28, DPYSL4, DRICH1, DSPP, DVL3, DYRK1B, EAPP, EDA2R, EDRF1, ELAC1, ELP6, EPHA1, ETAA1, F2RL3, FABP2, FAM149B1,
FAXDC2, FER1L4, FETUB, FGF6, FKRP, FLT4, FRMD4B, FRMD8, FTO, GABRG3, GDNF, GEMIN7, GFRA2, GFUS, GJA4, GLP1R, GPR50, GRB10, GRK2, GRM8, GTF2B, GUCA1B, H3C6, H4C13, HACL2,
HEMK2, HIF1AN, HNF1A, HOXB3, HPS1, ID2B, IDI2-AS1, IFNA2, IFNA6, IGH, IGHG1, IGLV6-57, IL19, IL2, INKA2, INPP5K, INVS, IP6K1, IRF4, IRS4, JMJD7, KCNA4, KCNC3, KCNJ13, KDM8,
KIN, KLC2, KPLCE, KRT38, LAGE3, LARP4B, LCMT2, LHX6, LIMD1, LINC00115, LMAN2, LOC100130331, LOC202181, MAGEA8, MAGEL2, MAP1S, MAP2K6, MAP6D1, MAPRE1, MBD1, MBD2, MCM3AP, MCRS1, MEF2A, METTL5,
MFAP3L, MLLT10, MLXIP, MMP25, MRPS11, MTF2, MTRF1L, MVK, MXD3, MYF5, MYH15, NADSYN1, NCLN, NDUFB8, NECTIN1, NF2, NIF3L1, NKRF, NPHS2, NXF2, OR2B2, OR3A2, OR52A1, OSGEPL1, OXLD1,
PAMR1, PBX2, PCDH8, PCDHA2, PEG10, PEX11B, PFKFB2, PGP, PIK3R4, PIN1P1, PLCB2, PLEKHH3, POLG, POLR2A, PPARD, PPP2R5D, PRKAR1B, PRKCQ, PRMT8, PROZ, PRPF18, PRSS22, PSMD10, PTEN, PTENP1,
PTPN21, PTPRG, PTPRS, QSER1, RARS1, RBM17, RBM34, RCAN3, RECQL5, REEP2, RHO, RIOK2, ROBO3, RPL27, RPL29, RPL37, RPL9, RPS4X, RRAGB, RREB1, RWDD2A, RWDD3, SART3, SCGB1D1, SCN10A,
SCN11A, SCNN1G, SCRN3, SEC61B, SENP3, SENP5, SERPINA10, SETD2, SFSWAP, SIRT5, SIX5, SLC10A1, SLC12A4, SLC15A1, SLC16A8, SLC24A1, SLC30A4, SLC35C1, SLC45A2, SLC5A5, SLC5A7, SMIM8, SNCG, SNX16, SRD5A3,
SRF, SRP14, SRP19, STRN, STX17, SYT2, TAF13, TAF9B, TAOK2, TAS2R7, TBX1, TBX10, TBX6, TEDAR, TEX10, TGIF2, THNSL1, THRA, TIMM8A, TMEM212, TMLHE, TNFRSF8, TRAFD1, TRAPPC14, TRAV8-3,
TRDMT1, TRGV5, TRMO, TTPAL, TUBGCP2, UBC, UGT2B15, ULBP1, USP6NL, VAC14, VCPIP1, VPS33B, VPS53, YBX2, ZBTB22, ZC4H2, ZFYVE21, ZKSCAN4, ZKSCAN5, ZMAT4, ZNF136, ZNF536, ZNF668, ZSWIM8, ZXDB

Down-regulated or lower (300):
CNTLN, RBM12B-AS1, B3GALT5, ONECUT2, PSMC3IP, OR10C1, HOXC13, PBOV1, DNAH9, CHRNA6, SRSF10, CREBBP, CIITA, EFHC2, CYLC1, LIMK1, SHOX, GML, OR7A17, TBL1Y, DTNB, ZNF446, LARGE1, SNX29, RDH8,
BRD4, NUP160, NCAPH2, CSF2, CCDC33, TRMT9B, AKIRIN2-AS1, ENOPH1, GP6, HLA-DRB4, SPAM1, LSM14A, EZH1, RPS15, LDHAL6B, RGS7, MPIG6B, GOLGB1, RNF17, ODF1, PIWIL2, MELTF, ABCD2, OPRM1, TCP10L3,
LOC441601, NTN3, OR10H2, CAPN2, RGSL1, VPS13A, ULK4, SMARCA4, RSPH14, DNAJA3, SPIDR, SHCBP1L, AVP, OR1F2P, PYGO1, OTUD7B, OTOF, FGF18, RAB11FIP3, NPHP4, GK3, GLRA1, XRCC6, PAPPA2, XCR1,
DISC1, TDRD1, AQR, SP3P, TP53AIP1, FBXO24, SPTLC2, TLX1, HSD17B3, GART, TEX28, CCKAR, MZF1, CNNM4, NR5A1, ASMTL-AS1, ADCY10, DCLRE1B, CHAT, BRCA1, GLP2R, H4C7, TSGA10, BCAT2, FOXN1,
AGO4, OR2F1, TNR, IL21, FNDC8, CRISP1, CDKN2A-AS1, PRM2, NLE1, IL24, ACSBG2, CCDC82, TSBP1, GRK4, TAAR2, MOS, FOXD2, H2BC11, MPP3, PSORS1C1, CRYBB3, ASAP3, ING2, TSKS, NAAA,
UBQLN3, KSR1, KCNAB3, VPS28, JAK3, INTS7, GRIK3, CD101, SOX30, PPIL6, KRT35, MTNR1A, N4BP2L2-IT2, ADGRB2, GLB1L2, SSTR1, CRYGA, KCNH1, MC3R, MAST2, ST7L, BTG4, DHX58, REXO4, VPS37C,
ZNF41, FNDC11, KIR2DL1, GRM4, KLF12, PHLPP2, ATP10A, CYP2U1, TBX4, SNTB2, NEMP1, PAX8, VWA7, CNTNAP3B, SOCS7, HOXD9, WNT2B, FAM153A, GPR32, GSG1, ADRB1, HCRTR1, DLX6, OPN1SW, SLC9A3,
CDC45, EFCAB6, POTEKP, ARL3, RXFP3, TTC21B, ZNRF4, KRT33A, ACAT2, ABCF2, TGOLN2, BPY2, ASIC2, GK2, SLC7A4, GRIA4, GCGR, KRT33B, GSN-AS1, ABCB11, CRYBA4, DDAH1, GPN2, FAM204A, TTC12,
LIM2, RIBC2, LOC729164, ZNF324B, WRNIP1, FAM234B, FASLG, CTAGE11P, CCDC28B, PRDM8, STK11, PTPRJ, INTS11, GON4L, GFOD3P, TCP11, HNRNPDL, TOP3A, CTNNA3, RAD51, ZNF771, STK38, PVT1, DOCK5, PLSCR2,
SLC2A4, NUDT7, TPSD1, ZZEF1, ACTL7A, PRRX2, NPY6RP, SBSPON, LLPH, KCNC2, GRM7, OR7E24, OCLM, GPR135, FOXE3, TMEM151B, MACF1, RBL1, TESPA1, PSG11, GPR132, CEP104, GTF3C4, NUP50, JPH2,
TCF20, LRRC36, LRIT1, SFI1, SEC14L3, MASP2, IKBKE, UCP3, OR2B6, KIFC3, DYM, PLA2G2E, LYZL6, A4GALT, S1PR2, ATP8A2, BTNL2, OR11A1, ZNF205-AS1, KLHL35, KCNE1, GLUD2, SLC6A2, CYLC2, PPY2P,
RPL10L, ZNF287, DPM2, CEP250, CATSPERG, FSTL4, TRPV4, ANXA2P1, HS3ST3B1, PGK2, HCG4, ESRRB, LHX1, NBR2, AMHR2, NYX, LOC100131532, SIM1, PLA2G5, CCDC70, PRPS1L1, PDPK1, FAM182B, NOTCH2, NCOR2
